Organism: Homo sapiens
Source: Harmonizome dataset Tahoe Therapeutics Tahoe 100M Perturbation Atlas
Set type: drug perturbation
Association: gene-drug perturbation associations by differential expression of gene following drug perturbation
Measurement: gene expression by RNA-seq

Increased expression (100):
- NRG3 (neuregulin 3)
- FNDC3B (fibronectin type III domain containing 3B)
- MSN (moesin)
- NAV2 (neuron navigator 2)
- SPAG9 (sperm associated antigen 9)
- GBE1 (1,4-alpha-glucan branching enzyme 1)
- AKAP12 (A-kinase anchoring protein 12)
- DST (dystonin)
- NOTCH2 (notch receptor 2)
- PRELID2 (PRELI domain containing 2)
- HSP90AB1 (heat shock protein 90 alpha family class B member 1)
- HNRNPA1 (heterogeneous nuclear ribonucleoprotein A1)
- CLIP4 (CAP-Gly domain containing linker protein family member 4)
- FLNB (filamin B)
- MYH9 (myosin heavy chain 9)
- PABPC1 (poly(A) binding protein cytoplasmic 1)
- FMNL2 (formin like 2)
- NPM1 (nucleophosmin 1)
- IGFN1 (immunoglobulin like and fibronectin type III domain containing 1)
- KTN1 (kinectin 1)
- BHLHE40 (basic helix-loop-helix family member e40)
- KMT2E (lysine methyltransferase 2E (inactive))
- PTK2 (protein tyrosine kinase 2)
- FLNA (filamin A)
- RPS3 (ribosomal protein S3)
- SPTBN1 (spectrin beta, non-erythrocytic 1)
- PLOD2 (procollagen-lysine,2-oxoglutarate 5-dioxygenase 2)
- NFE2L1 (NFE2 like bZIP transcription factor 1)
- CENPF (centromere protein F)
- UBA6 (ubiquitin like modifier activating enzyme 6)
- KLF7 (KLF transcription factor 7)
- AKT3 (AKT serine/threonine kinase 3)
- ADAM17 (ADAM metallopeptidase domain 17)
- ESYT2 (extended synaptotagmin 2)
- SLC20A1 (solute carrier family 20 member 1)
- PPFIBP1 (PPFIB scaffold protein 1)
- PCBP2 (poly(rC) binding protein 2)
- TPM3 (tropomyosin 3)
- BNIP3L (BCL2 interacting protein 3 like)
- CTNNA1 (catenin alpha 1)
- PFKFB4 (6-phosphofructo-2-kinase/fructose-2,6-biphosphatase 4)
- GPRC5A (G protein-coupled receptor class C group 5 member A)
- NGLY1 (N-glycanase 1)
- HIVEP2 (HIVEP zinc finger 2)
- SETD5 (SET domain containing 5)
- CD44 (CD44 molecule (IN blood group))
- FAM13A (family with sequence similarity 13 member A)
- FAM219A (family with sequence similarity 219 member A)
- AMOTL1 (angiomotin like 1)
- ITPR1 (inositol 1,4,5-trisphosphate receptor type 1)
- SH3KBP1 (SH3 domain containing kinase binding protein 1)
- PDE8A (phosphodiesterase 8A)
- ZMIZ1 (zinc finger MIZ-type containing 1)
- RPL14 (ribosomal protein L14)
- ATXN1 (ataxin 1)
- EIF4G1 (eukaryotic translation initiation factor 4 gamma 1)
- GALNT2 (polypeptide N-acetylgalactosaminyltransferase 2)
- SLC39A11 (solute carrier family 39 member 11)
- SMG1 (SMG1 nonsense mediated mRNA decay associated PI3K related kinase)
- BBX (BBX high mobility group box domain containing)
- AKAP13 (A-kinase anchoring protein 13)
- PTPN12 (protein tyrosine phosphatase non-receptor type 12)
- UACA (uveal autoantigen with coiled-coil domains and ankyrin repeats)
- CXCL8 (C-X-C motif chemokine ligand 8)
- CPEB2 (cytoplasmic polyadenylation element binding protein 2)
- CDK19 (cyclin dependent kinase 19)
- CORO1C (coronin 1C)
- GARS1 (glycyl-tRNA synthetase 1)
- P4HA1 (prolyl 4-hydroxylase subunit alpha 1)
- ARRDC3 (arrestin domain containing 3)
- MAP2K1 (mitogen-activated protein kinase kinase 1)
- VEGFA (vascular endothelial growth factor A)
- KDM7A (lysine demethylase 7A)
- BCKDHB (branched chain keto acid dehydrogenase E1 subunit beta)
- HSPA8 (heat shock protein family A (Hsp70) member 8)
- WWOX (WW domain containing oxidoreductase)
- CTTN (cortactin)
- CFAP20DC (CFAP20 domain containing)
- LRMDA (leucine rich melanocyte differentiation associated)
- EZR (ezrin)
- NCKAP1 (NCK associated protein 1)
- CABIN1 (calcineurin binding protein 1)
- TRIO (trio Rho guanine nucleotide exchange factor)
- PPP1R15A (protein phosphatase 1 regulatory subunit 15A)
- DCBLD2 (discoidin, CUB and LCCL domain containing 2)
- ZNRF1 (zinc and ring finger 1)
- HNRNPU (heterogeneous nuclear ribonucleoprotein U)
- ECPAS (Ecm29 proteasome adaptor and scaffold)
- ZNF292 (zinc finger protein 292)
- TPD52 (tumor protein D52)
- NRP2 (neuropilin 2)
- ERRFI1 (ERBB receptor feedback inhibitor 1)
- AFDN (afadin, adherens junction formation factor)
- RPL3 (ribosomal protein L3)
- RANGAP1 (Ran GTPase activating protein 1)
- ITGB5 (integrin subunit beta 5)
- TAC4 (tachykinin precursor 4)
- TNIP1 (TNFAIP3 interacting protein 1)
- CLEC2D (C-type lectin domain family 2 member D)
- MTR (5-methyltetrahydrofolate-homocysteine methyltransferase)

Decreased expression (100):
- GAPDH (glyceraldehyde-3-phosphate dehydrogenase)
- FMN1 (formin 1)
- SERPINE2 (serpin family E member 2)
- VDAC1 (voltage dependent anion channel 1)
- PMEL (premelanosome protein)
- FRMD4A (FERM domain containing 4A)
- IMMP2L (inner mitochondrial membrane peptidase subunit 2)
- ACTG1 (actin gamma 1)
- TMSB10 (thymosin beta 10)
- LOC112694756 (uncharaterized LOC112694756)
- CCND1 (cyclin D1)
- FTL (ferritin light chain)
- RPLP1 (ribosomal protein lateral stalk subunit P1)
- TPT1 (tumor protein, translationally-controlled 1)
- FN1 (fibronectin 1)
- SERPINA3 (serpin family A member 3)
- NLGN1 (neuroligin 1)
- RPL35A (ribosomal protein L35a)
- EIF1 (eukaryotic translation initiation factor 1)
- KPNB1 (karyopherin subunit beta 1)
- RAB7A (RAB7A, member RAS oncogene family)
- APOD (apolipoprotein D)
- HSP90B1 (heat shock protein 90 beta family member 1)
- MT2A (metallothionein 2A)
- RPL38 (ribosomal protein L38)
- ABL2 (ABL proto-oncogene 2, non-receptor tyrosine kinase)
- NF1 (neurofibromin 1)
- BPTF (bromodomain PHD finger transcription factor)
- TM4SF1 (transmembrane 4 L six family member 1)
- ENO1 (enolase 1)
- LINC02798 (long independently transcribed non-coding RNA 2798)
- RPS24 (ribosomal protein S24)
- RALY (RALY heterogeneous nuclear ribonucleoprotein)
- GNB1 (G protein subunit beta 1)
- HLA-B (major histocompatibility complex, class I, B)
- TMTC2 (transmembrane O-mannosyltransferase targeting cadherins 2)
- CHST11 (carbohydrate sulfotransferase 11)
- PARP14 (poly(ADP-ribose) polymerase family member 14)
- IFI16 (interferon gamma inducible protein 16)
- ICAM1 (intercellular adhesion molecule 1)
- WNT2B (Wnt family member 2B)
- SFTPA2 (surfactant protein A2)
- FRMD5 (FERM domain containing 5)
- PRAME (PRAME nuclear receptor transcriptional regulator)
- IER3 (immediate early response 3)
- ST13 (ST13 Hsp70 interacting protein)
- ANKRD17 (ankyrin repeat domain 17)
- LPP (LIM domain containing preferred translocation partner in lipoma)
- ANKRD28 (ankyrin repeat domain 28)
- RPLP2 (ribosomal protein lateral stalk subunit P2)
- ERBIN (erbb2 interacting protein)
- TFRC (transferrin receptor)
- TPTEP2-CSNK1E (TPTEP2-CSNK1E readthrough)
- RPL32 (ribosomal protein L32)
- EPS8 (EGFR pathway substrate 8, signaling adaptor)
- CALM2 (calmodulin 2)
- TP63 (tumor protein p63)
- RPL36A (ribosomal protein L36a)
- MT1X (metallothionein 1X)
- SOX6 (SRY-box transcription factor 6)
- CDK13 (cyclin dependent kinase 13)
- SIPA1L1 (signal induced proliferation associated 1 like 1)
- COPB2 (coat protein complex I subunit beta 2)
- CTSD (cathepsin D)
- IGFBP3 (insulin like growth factor binding protein 3)
- RHOBTB3 (Rho related BTB domain containing 3)
- S100A9 (S100 calcium binding protein A9)
- RPS27A (ribosomal protein S27a)
- GPATCH8 (G-patch domain containing 8)
- PHF14 (PHD finger protein 14)
- PHLDA1 (pleckstrin homology like domain family A member 1)
- COMMD10 (COMM domain containing 10)
- HDAC9 (histone deacetylase 9)
- ARF1 (ARF GTPase 1)
- ATP1B3 (ATPase Na+/K+ transporting subunit beta 3)
- IGF1R (insulin like growth factor 1 receptor)
- GNAI2 (G protein subunit alpha i2)
- RABGEF1 (RAB guanine nucleotide exchange factor 1)
- SP100 (SP100 nuclear body protein)
- RPL31 (ribosomal protein L31)
- AHCYL1 (adenosylhomocysteinase like 1)
- STAU1 (staufen double-stranded RNA binding protein 1)
- GNS (glucosamine (N-acetyl)-6-sulfatase)
- BLZF1 (basic leucine zipper nuclear factor 1)
- NPAS2 (neuronal PAS domain protein 2)
- ANKHD1 (ankyrin repeat and KH domain containing 1)
- EHBP1 (EH domain binding protein 1)
- NPR2 (natriuretic peptide receptor 2)
- RPL34 (ribosomal protein L34)
- TPI1 (triosephosphate isomerase 1)
- TAX1BP1 (Tax1 binding protein 1)
- RPS5 (ribosomal protein S5)
- MON2 (MON2 regulator of endosome-to-Golgi trafficking)
- NRXN3 (neurexin 3)
- FGF13 (fibroblast growth factor 13)
- ARID4B (AT-rich interaction domain 4B)
- RAB2A (RAB2A, member RAS oncogene family)
- CADM1 (cell adhesion molecule 1)
- ZEB2 (zinc finger E-box binding homeobox 2)
- UBE2D2 (ubiquitin conjugating enzyme E2 D2)

Gene set: Larotrectinib sulfate_SK-MEL-2
Larotrectinib sulfate perturbation in SK-MEL-2 cell line (Tahoe Therapeutics)
